Gene set: BRD-K45799338
Species: Homo sapiens
Database: Harmonizome dataset LINCS L1000 CMAP Chemical Perturbation Consensus Signatures
Set type: small molecule perturbation
Association: gene-small molecule associations by differential expression of gene following small molecule perturbation
Measurement: gene expression by L1000 assay

Increased expression (198):
AACS, ADGRG1, TNXB, SYNE2, PLCG1, SOX4, FAM222B, NCOR2, EFNA1, AMHR2, GPC3, LRP1, ALOX12B, CIB2, CRYBA4, PIM1, TPR, ARHGEF11, FXYD2, GFPT2, IGF2BP2, CSNK1E, ANGPTL4, ACADS, MICALL1,
AATF, CRYBG3, IDH3G, LSR, HNRNPDL, SLIT1, KDM4B, EDN1, BAZ1B, C1QL1, ZC3H14, TNFAIP1, PER2, JOSD1, SLC19A3, ABHD4, RGS6, LDLR, DNM1, ACVR1B, ASAP3, GATA4, PRRC2C, SERPINE1, KLK13,
PDIA5, LHCGR, UBAP2L, SIN3B, EFNA3, TMPRSS2, TPH1, ARID5B, EEIG1, HNF1A, RDH5, SLC25A1, GAL3ST1, NETO2, CUX1, FLOT2, SIX6, NCK2, TRAM2, HSP90B1, SFRP5, GAS7, HNRNPAB, LTB4R, LAMA3,
LRP4, BCKDK, PLXNB3, BMP3, ACTN4, CRYBB1, CCDC93, FAM168B, ATP13A1, R3HDM4, SUPT6H, USP6NL, MYO1A, ZNF146, CAPN5, SMG9, LEP, HKDC1, MARK3, RECQL5, GUCY2C, PDCD6IP, BICRA, ELAVL1, COL5A3,
LSM14B, NAP1L1, STX4, CHST3, GAA, PTBP1, FLNB, GPR161, SBNO2, SI, SHANK1, PCSK5, ACTMAP, EPHB1, IMPDH1, ATOSB, LMF2, CIDEC, EPS8L3, PLIN1, BLVRA, OR1G1, ZYX, DDX17, PPRC1,
GRB14, ATP8B3, CAPNS1, TMEM214, GRIA1, BMP1, PNMA3, KDM5C, MRTFA, SETD5, GDPD3, PIEZO1, RNF24, TMEFF1, MALL, TTLL3, CFDP1, CLN3, SLC8B1, TRAPPC14, PLK3, MYO1E, NUDT9, MED1, KRT83,
IL1R2, LORICRIN, INHBB, MYBL2, HIVEP1, MDFIC, MAP1S, PMEPA1, EDC3, PFKFB4, DTX3, MLN, SYNPO, CCL1, FOXL2, AKT1, ARL14, TEX261, OR7E14P, SLC9A3, PDGFB, DVL3, ABCC1, NR5A2, ACE,
GSPT1, IL10, CTDSP2, ANGPT2, DGKA, CCDC70, XPO6, KLF6, LRFN3, ZNF654, ADCY1, GLI2, ZNF219, NT5DC2, LAMP1, ACIN1, TGFBR3, FNDC3B, BLTP2, CRHR1, TREML2, MIEF1, CRYGB

Decreased expression (201):
PPID, IFIT3, MRPL44, RSAD2, KIT, XAF1, NCAPD2, ASMTL, GM2A, TMEM209, FTCD, PDLIM3, IFIT1, CDK8, GATA2, POLE3, APOBEC3G, ESRP2, MFF, ITGA8, MRAP, CASQ2, DDX60, HERC6, IFIT5,
ST6GALNAC5, CCNB1IP1, ATP5PO, PLEKHF1, CD48, ST6GALNAC2, PRSS23, CCDC30, RBM48, QRSL1, PIK3R1, CD69, CD38, LIAS, RRAGB, TRIM13, LDAF1, CCR5, USP14, RTP4, ADARB1, CDH3, AKAP5, APOM, LYN,
HLA-A, NUP133, IRF6, RTF2, RBBP5, UBE2W, MILR1, EVI2A, RB1, SP4, BCKDHB, HOXC10, CCDC85B, RIMBP2, TMEM11, ANKRD46, ATP5MJ, IFI44, OR1F1, PCTP, PAX8, TFAM, CDC40, SMPX, COPS2,
CLDN10, POLR1D, GPR18, LINC00339, RNASEH2B, CORO1A, CASP1, PLN, C8orf44, AIF1, PLSCR1, TASL, IFNA6, PTPN22, ALDH1L1, DES, ZNF415, CYB5R1, ANAPC15, SP100, TMEM80, ZNF136, SSR3, TMOD1, CYP2E1,
KCNJ14, MAD2L1, MSH3, FAT2, ZNF264, EIF3I, SNRPN, HHIPL2, SEMA3F, ISG20L2, UBAC1, AMOT, PRKAB2, DEPTOR, GALNT3, RBKS, MTMR6, ISL1, CD207, SLC14A1, ZNF124, LY86, CXCL10, EYA1, PSMB9,
ALDH3A2, IRAG2, CACNA2D2, CBR1, PDP1, BMI1, CRTAM, CYB5R4, JCAD, BANK1, LPAR3, AAK1, ABCB6, RAB27A, C2CD2, MNDA, MTAP, LDB3, MIS18BP1, EHF, MYF6, LHFPL6, EED, CSTA, UNC5C,
TMEM183A, RALGPS2, HMGB1, ARL6IP5, GATA3, DCAF16, GMFG, HAUS3, ENTPD1, CEP70, TSPAN12, MYOZ2, CHMP1B, MRPL48, OGFRL1, DNAH7, FGL2, NDUFS7, SMG1, GVINP1, FOXF1, PSRC1, AGL, MYCL, FTH1,
CHST12, DNAI7, ENPP1, DIPK1A, AASDHPPT, HLA-DQB2, DLG2, MED18, MEGF9, PRR5L, C1orf174, LST1, GZMK, ITGAL, SAC3D1, USP8, RCAN2, FOS, RNASE6, METRN, SCGB2A1, UVRAG, LSM12, CXCR6, IL7,
IFIT2
